Organism: Homo sapiens
Source: Enrichr library LINCS L1000 Chem Pert
Set type: genes differentially expressed after treatment with a drug or compound
Resource: https://clue.io/

Up-regulated or higher (39):
- ABCC8 (ATP binding cassette subfamily C member 8)
- ASB8 (ankyrin repeat and SOCS box containing 8)
- ATP6V0E1 (ATPase H+ transporting V0 subunit e1)
- BAZ2A (bromodomain adjacent to zinc finger domain 2A)
- BMP3 (bone morphogenetic protein 3)
- CALU (calumenin)
- COCH (cochlin)
- CSK (C-terminal Src kinase)
- DR1 (down-regulator of transcription 1)
- EDA (ectodysplasin A)
- FAM234B (family with sequence similarity 234 member B)
- FBLN2 (fibulin 2)
- GLUL (glutamate-ammonia ligase)
- GOLGA2 (golgin A2)
- KIRREL1 (kirre like nephrin family adhesion molecule 1)
- KLC2 (kinesin light chain 2)
- LOX (lysyl oxidase)
- MELK (maternal embryonic leucine zipper kinase)
- MIS18A (MIS18 kinetochore protein A)
- NOX4 (NADPH oxidase 4)
- NOX5 (NADPH oxidase 5)
- NR0B1 (nuclear receptor subfamily 0 group B member 1)
- OPRM1 (opioid receptor mu 1)
- PLIN3 (perilipin 3)
- POLR1HASP (POLR1H antisense, pseudogene)
- POU3F2 (POU class 3 homeobox 2)
- PTPN21 (protein tyrosine phosphatase non-receptor type 21)
- TCF20 (transcription factor 20)
- TM4SF1 (transmembrane 4 L six family member 1)
- ZNF839 (zinc finger protein 839)
- ZNF84 (zinc finger protein 84)
- ZNF93 (zinc finger protein 93)
- ZNHIT1 (zinc finger HIT-type containing 1)
- ZNRF4 (zinc and ring finger 4)
- ZP2 (zona pellucida glycoprotein 2)
- ZRSR2 (zinc finger CCCH-type, RNA binding motif and serine/arginine rich 2)
- ZSCAN12 (zinc finger and SCAN domain containing 12)
- ZYX (zyxin)
- ZZEF1 (zinc finger ZZ-type and EF-hand domain containing 1)

Down-regulated or lower (31):
- ABHD2 (abhydrolase domain containing 2, acylglycerol lipase)
- ADAM3A (ADAM metallopeptidase domain 3A (pseudogene))
- ADGRE5 (adhesion G protein-coupled receptor E5)
- ADM (adrenomedullin)
- AP3S2 (adaptor related protein complex 3 subunit sigma 2)
- ASPHD1 (aspartate beta-hydroxylase domain containing 1)
- AUP1 (AUP1 lipid droplet regulating VLDL assembly factor)
- BAIAP3 (BAI1 associated protein 3)
- C6orf62 (chromosome 6 open reading frame 62)
- CCDC81 (coiled-coil domain containing 81)
- CD55 (CD55 molecule (Cromer blood group))
- CDK1 (cyclin dependent kinase 1)
- CEP135 (centrosomal protein 135)
- CLSTN1 (calsyntenin 1)
- CRB1 (crumbs cell polarity complex component 1)
- DHRS2 (dehydrogenase/reductase 2)
- DSG2 (desmoglein 2)
- EPRS1 (glutamyl-prolyl-tRNA synthetase 1)
- FAM149B1 (family with sequence similarity 149 member B1)
- GAR1 (GAR1 ribonucleoprotein)
- H3C11 (H3 clustered histone 11)
- HLA-DMA (major histocompatibility complex, class II, DM alpha)
- IGFBP1 (insulin like growth factor binding protein 1)
- IKBKE (inhibitor of nuclear factor kappa B kinase subunit epsilon)
- KDSR (3-ketodihydrosphingosine reductase)
- MISP (mitotic spindle positioning)
- PCK2 (phosphoenolpyruvate carboxykinase 2, mitochondrial)
- PHKB (phosphorylase kinase regulatory subunit beta)
- STUB1 (STIP1 homology and U-box containing protein 1)
- ZSCAN5A (zinc finger and SCAN domain containing 5A)
- ZSWIM1 (zinc finger SWIM-type containing 1)

Gene set: CPC014 PHH 24H-BRD-U64289953-10.0
